# MCF7 TEMSIROLIMUS 10UM 24H

Organism: Homo sapiens
Source: Enrichr library Sciplex Drug Perturbation Signatures 2025
Set type: genes differentially expressed after treatment with a drug or compound
Resource: https://jaspar.elixir.no/

Up-regulated or higher (500):
ABAT, ABHD2, ABL1, ABLIM1, ACBD6, ACD, ACTG1, ACTN1, ACYP2, ADGRG6, AGAP1, AGR2, AHNAK, ALCAM, ANKIB1, ANKS1A, ANXA2, ANXA3, AOPEP, AP2A1, AP2B1, APBB2, APP, APRT, ARFGEF2,
ARHGAP12, ARHGAP35, ARHGAP5, ARID5B, ARL15, ARL6IP1, ARL8B, ARMC9, ARSG, ASAP2, ATAD2B, ATG10, ATG14, ATP6V0A1, ATRAID, ATXN1, BAMBI, BAZ2B, BBS9, BCAR3, BCAS1, BCAS3, BCAS4, BCKDHB, BLTP2,
BRWD1, BTRC, CA2, CACNG4, CALML5, CCDC85C, CCDC88C, CCSER1, CD24, CDC42BPA, CDR2, CDV3, CEBPZ, CELF1, CELSR2, CEP95, CERS2, CHPF, CLCN3, CLDN3, CMYA5, CNKSR3, CNOT6L, COA1, COBL,
COBLL1, COMMD7, COP1, COPB2, COXFA4, CRADD, CREBRF, CST3, CSTB, CSTPP1, CTNNA1, CTNNA3, CTNND2, CTPS2, CTSA, CTSD, CUEDC1, CUX1, CYFIP1, CYP1B1, CYP20A1, DAAM1, DAD1, DAND5, DCDC2,
DCTN3, DDOST, DENND4A, DEPDC5, DLGAP4, DNM1, DNMT3A, DOCK5, DSCAM, DSPP, DST, DSTYK, DTNA, DTWD1, DUS2, DUSP16, ECHDC2, EEF1A1, EIF1, EIF3G, EIF3H, ELAPOR1, ELF3, EMP2, ENSA,
EPB41, EPHA4, EPRS1, ERBB3, ERC2, ERRFI1, EXOC4, EXOC6B, EXT1, EYA2, FAM13B, FARS2, FBXL17, FBXL20, FBXW11, FBXW8, FGF13, FHIT, FLNA, FLNB, FNBP1, FOXN3, FOXO1, FOXO3, FOXP1,
FTH1, FUT8, FXR1, FXYD3, GALNT10, GLB1, GOLGB1, GPR143, GPRC5A, GREB1, GRINA, GRN, GTF2IRD1, H3-3B, HAGH, HDAC3, HEATR6, HEBP2, HERC4, HLA-E, HLCS, HNRNPC, HNRNPU, IARS2, IFT74,
IFT88, INPP4B, INTS8, IQANK1, IQGAP1, IRS1, ITCH, ITGA2, ITGB4, JMJD1C, KANSL1L, KAZN, KDSR, KIAA1549, KLC3, KLHDC10, KLHL5, KMT2A, KMT2C, KRT18, KRT80, KRT81, KSR2, KTN1, LAMA5,
LAMP2, LDLRAD4, LGALS12, LGALS3, LRBA, LRCH3, LRP11, LRP1B, LRRFIP1, LTBR, LYPD6, MACC1, MAML3, MAP2K5, MARVELD2, MAVS, MB21D2, MBTD1, MBTPS1, MED13L, METAP2, METTL15, MGP, MICU1, MICU2,
MLPH, MPHOSPH9, MPZ, MREG, MRPL10, MRPL13, MRTFA, MRTFB, MTA3, MTUS1, MUC1, MUC16, MYH14, MYO15B, MYO16, MYO1B, MYO9A, MYOF, MZT2A, N4BP2L2, NAV1, NAV2, NAV3, NBAS, NBPF1,
NCK1, NCOA6, NDUFA2, NEBL, NEDD4L, NEK8, NFATC3, NINL, NIPAL2, NLK, NMD3, NPDC1, NPM1, NR2C2, NR3C1, NRCAM, NRP1, NRXN2, NSMCE1, NSMCE2, NT5DC1, NUBPL, NXNL2, OSBPL8, OST4,
PABPC1, PACS1, PATJ, PAWR, PBX1, PBXIP1, PCLO, PERP, PGCKA1, PHACTR2, PHC2, PHF21A, PHF3, PI4KA, PIAS2, PIGT, PIP4K2A, PIP5K1A, PLEC, PLEKHA6, PLK2, PNPLA7, POC1B, POTEF, PPFIBP1,
PPP1R12A, PPP1R7, PPP1R9A, PRKCSH, PRKN, PSD3, PSEN1, PSMD4, PSPC1, PTBP2, PTGES2, PTK2, PTMS, PTPN14, PTPRF, PTPRJ, PTTG1IP, RABGAP1L, RACK1, RALGAPA1, RB1, RB1CC1, RBPMS, RERE, RIOK3,
RNASEH2C, RNF115, RNF213, RNPS1, RPL10A, RPL11, RPL12, RPL13A, RPL14, RPL15, RPL18, RPL21, RPL23, RPL23A, RPL26, RPL28, RPL29, RPL30, RPL31, RPL34, RPL35, RPL35A, RPL36, RPL37, RPL37A,
RPL7A, RPL8, RPLP0, RPS11, RPS12, RPS14, RPS15, RPS15A, RPS18, RPS19, RPS2, RPS20, RPS21, RPS24, RPS27, RPS27A, RPS28, RPS29, RPS3, RPS6KA5, RPS7, RPS8, RPS9, RRM2B, RUFY1,
SAMD12, SASH1, SBF2, SCCPDH, SCUBE2, SDC4, SDCCAG8, SDF4, SEC16A, SEMA3C, SERP1, SETDB1, SEZ6L2, SF3B1, SFTPA2, SH3D19, SHANK2, SHQ1, SHROOM2, SHTN1, SIDT1, SIL1, SLC11A2, SLC16A6, SLC19A2,
SLC24A1, SLC25A5, SLC33A1, SLC38A2, SLC39A10, SLC7A1, SLU7, SLX4IP, SMAD2, SMAD3, SMC5, SMIM14, SMYD3, SNED1, SNRNP70, SNX14, SPDEF, SPECC1, SPTBN1, SPTLC2, SPTSSB, SREBF2, ST8SIA4, STAT3, STC2,
STK24, STK38, STK39, STRBP, SUPT3H, SVIL, SYCP2, SYTL2, SYTL4, TACC1, TACSTD2, TAMM41, TAOK3, TBC1D20, TBC1D5, TBX2, TENM3, TFF1, TFF3, TGFB2, TGOLN2, THADA, THBS1, THOC7, TJP1,
TJP2, TLE5, TLN2, TM7SF3, TMBIM6, TMEM131, TMEM164, TMEM184B, TMEM260, TNFRSF11B, TNRC6B, TOP2A, TOX4, TRAM1, TRAPPC12, TRAPPC8, TRIM28, TRIM56, TRIP6, TRIQK, TRPM7, TSC22D2, TSPAN15, TTC28, TUBB,
TXNIP, UBE2H, UBE2N, URI1, USP24, USP25, UST, VSIG10, WDR25, WDR70, WWC2, XBP1, XRCC4, XRN1, YIPF4, ZBTB20, ZFHX3, ZKSCAN1, ZMAT1, ZMIZ2, ZNF217, ZNF516, ZNF518A, ZNF627, ZNF704

Down-regulated or lower (499):
DLG5, GAPDH, SLC38A1, CMTM4, SCD, EIF3B, KIF13A, ARPC4-TTLL3, TET2, TBC1D9, KMT2E, TRIP12, GULP1, TOP1, PRKRIP1, MGRN1, NME1, NUP153, RABL6, PSMA5, IGFBP5, FGF12, LRRFIP2, NFIB, BZW2,
PA2G4, DSTN, VPS13B, ZMYM2, PRLR, LHPP, SPRED2, ZNRF3, ITGB1, BRCA1, MYCBP2, HDGF, POLR2A, CYB5B, HIP1, TRERF1, PCMT1, ULK1, NAA25, PUM2, LYPLA1, MARCHF7, HSPB1, LARP4B, RASSF8,
PPP2R2D, SCFD1, DDI2, NOL11, PTPRK, CCT2, THRB, FCHSD2, FZR1, HS3ST3A1, KRT19, DNAAF5, KPNA6, EIF4G1, STAT6, RABEP1, DEK, FASN, CREBBP, ARIH1, RPRD2, VPS72, DDX17, GNPDA1, DNAJC1,
RHOBTB3, XPO1, SERINC5, RBBP6, CELSR1, DNAJC5, SLF2, CYBA, CADPS2, CHD4, CLIC4, YWHAE, SRSF4, NHLRC2, UBA2, ADCY1, TOB1, SMURF2, TPM4, HIPK1, TMEM64, MON2, DERL1, CEP350, SPG7,
ARHGAP24, ASF1B, KDM5B, SLC39A6, MIDEAS, IDH2, RFWD3, SMIM44, RNASE3, ADAMTS19, RPS6, MIS18BP1, ISG20L2, DGKE, CLSTN2, PEBP1, BSG, PRKCA, ARID4B, BRIP1, PKN2, ESYT1, NCAM2, ACTR3, CAPZB,
DIDO1, SAMD1, HSP90AB1, DHCR7, FRYL, UBE2E2, SRGAP1, BPTF, CENPP, MAPK1, SNX1, ATXN7, PSMD6, CCNI, RHOC, ESR1, MCL1, MAPKAP1, DLG1, SCARB2, ATRNL1, UBE2D2, GAN, MDN1, MSI2,
TUBD1, SUGP2, RNF24, AKAP1, SPINT2, KRT8, SDK2, BAZ1A, ATP2B4, TRAPPC9, SLC31A1, PFN1, NCOA3, MYO10, NOP58, RFX7, BRCA2, SURF4, SIPA1L1, EZH2, GTF3C1, MCM4, GMDS, MKI67, MAU2,
FBP1, PRKDC, GFRA1, WWOX, PUS7, RABGAP1, XRCC6, KPNB1, NR2F2, NUCKS1, AKAP13, FOXK2, MALRD1, HACD2, DDX6, NPAS3, NHERF1, SPPL2A, ZNF718, HMGB1, YME1L1, PPP1CA, BAZ2A, CALCR, EEF1A2,
HSPD1, PARD6B, TMED3, SIK3, ODF2, AAK1, SAP30BP, NEDD4, DLC1, JARID2, RAB31, MEF2A, DHDDS, ANKRD11, LRRC1, TTLL10, GPHRA, GNB1, GMPS, REEP3, TRPS1, MED12L, RNF168, TPI1, EVL,
NHSL1, PDE8A, SRPK1, SIPA1L3, PRPF40A, USP32, SEC11A, GOLGA4, BRD4, RBBP8, USP37, EP400, ARPC2, SEPTIN9, PARD3, CAMKMT, NCKAP5, SNRPB, HECTD4, SLTM, PIGU, MED13, SLC7A2, GNA14, LMNB1,
VIRMA, FANCA, ZBTB7A, SMC4, HDLBP, XPO5, TAF15, VTI1A, CSPP1, CTCF, ASXL2, XRCC2, CC2D1A, UBTF, VPS35, EPHB4, METTL2A, KYNU, LOC112694756, PUM1, KHDC1, KNOP1, TCF25, DHX9, VMP1,
SLC7A5, ZFP36L1, TUG1, CTBP2, EIF4G2, PHGDH, PTGES3, SYAP1, PAPOLA, DCAF7, SMC1A, CD2AP, EIF3A, GNAS, RAD18, TEAD1, CALR, TCF12, PPP1R13B, EPS15, CDK5RAP2, FAM120A, CLPTM1, GCN1, TUBB4B,
NEMF, PROC, ARID4A, NECTIN2, FAF1, LMNA, PSMC5, SCAMP2, MROH1, VASP, THSD4, CPA6, TRIM33, SUPT16H, ARFGEF1, PTEN, LLGL2, RANBP17, LMBR1, HIF1A, PTPN1, IFI27, FN1, APPBP2, MYO6,
MBOAT7, AZIN1, CD9, FBXO22, DDX56, MYO9B, NUP160, RAD21, XPOT, TPST1, GREB1L, RAB11FIP1, SEPHS2, UBN2, FANCC, RCOR1, DIP2A, NOL10, PRKAR2A, LRIF1, PRP4K, HNRNPR, SPOP, ADNP, KAT6B,
NSD3, HELLS, PTPN11, ASH1L, SLC6A6, RAB10, MTCH2, SULF2, FARSA, SELENOI, SLC24A3, IWS1, VPS13A, RAB2A, XPR1, TBC1D16, LRRC58, AREG, ENO1, E2F3, CDKAL1, GPHN, EEIG1, CA12, UBE4A,
KDM2A, PPM1D, ERBB4, NAA15, CALM1, MAGI3, ATAD2, NRG3, GNGT1, LDHA, ACACA, RBL1, PMEPA1, AMMECR1, DENR, CCND1, SCAF11, USP34, ARHGAP32, BMPR2, MAP4, TMPO, GATA3, VPS53, ACTN4,
TAGLN2, TRIM37, GATAD2A, SMG1, BMP7, CRK, SETD5, LDLRAD3, MTSS1, PIK3R1, GPC6, ITPRID2, GTF2I, RTN4, FKBP4, AMZ1, NCAPG2, LDLR, PKM, FASTKD4, GSK3B, PHACTR4, ITGAV, GRB2, S100A11,
VEZT, HSP90B1, TPM3, DHTKD1, HECW2, FDPS, SETX, COX8A, FER, ELOF1, SENP6, SMARCA4, TP53, ANKRD50, MASTL, COX6A1, FANCI, B4GALT1, HLA-A, BRI3BP, CSE1L, NT5C3A, ZNFX1, SYNGR2, CKAP5,
HNRNPF, SLC3A2, P4HB, TUBA1B, RNGTT, ZMYND8, MEIS2, PPP3CA, PTPRG, RPL32, ANAPC5, POLE2, PPP2R5E, CLTC, CHD3, CMC2, DIAPH3, MARK3, CXXC5, AK1, RAB22A, ATRX, GPATCH8, OXR1, LONRF2,
RNF43, ACER3, YWHAG, HDGFL3, DHX15, CANX, PITPNC1, MDM2, YWHAZ, PRDX1, VCP, HNRNPA2B1, FOCAD, CHD1, PBX3, SNX6, MACROD2, TRIM25, GTF2F2, CAMSAP2, VARS1, ERCC6L2, SCD5, ADAR
